Set: HES2
Species: Homo sapiens
Database: Harmonizome dataset CM4AI KOLF21J CRISPRi Gene Perturbation Atlas
Set type: gene perturbation
Association: gene-gene perturbation associations by differential expression of gene A following perturbation of gene B
Measurement: gene expression by RNA-seq

Increased expression (256):
DDX43, FGF23, DNAJC5B, MAP3K7CL, FAM167A, COLEC10, SLC26A4, NIPSNAP3B, SDR9C7, HEATR9, CD19, CD1C, SLC35G5, CHADL, NOTO, OR2A25, TAS2R30, SLC22A10, SYCP2, GUCA1B, KLHL35, WEE2, TMPRSS11D, CD6, ALB,
PDE6A, OR6C76, DGAT2L6, HORMAD1, PTGER3, C9orf152, OCM2, PPIAL4G, KYNU, GMNC, BFSP2, ATOH7, MYO16, MYO1A, HLA-DPA1, KCNU1, GADL1, ADAMTSL5, TNFSF15, UMOD, SH2D6, KCNJ1, TBR1, DMRTC1B, FOLR2,
DIRAS2, KCNMB1, FBLN7, FAM221B, NRROS, EPHB3, OR2A7, CATSPERT, CCN5, DEFB108B, MT3, DDC, KY, YPEL4, ROPN1L, AVPR1B, GPR35, FMO3, NSMCE4A, ANO3, MINAR2, KASH5, SPMAP2L, DNAAF19, EXOC1L,
ANKRD42-DT, RAMACL, CTXND1, SMIM43, MYMK, TEX46, H2BW1, DUSP29, CCDC190, ACYP2, FOXC1, CCR3, TOPBP1, PIWIL3, APOBEC4, MIP, PDE1B, UROC1, TRIM60, TUBA3D, LTBP2, PRB4, PCDHA8, CDKN2A, S100G,
GCSAM, SELL, FAM228A, GATA4, LRRN4CL, DYNAP, LTB, PRG4, TAS1R1, IL1RN, PGA5, C9, TM6SF2, C5AR2, C11orf96, ARR3, DPRX, OR5H14, RTBDN, ERICH6B, TMEM204, F2RL2, SPINK9, SLC6A13, APOC2,
KCNS1, EFCAB3, ACKR3, SHOX, FZD1, ONECUT2, OR8H1, CH25H, HHATL, RNF112, SLC14A1, DNAH12, CDC20B, CLEC4D, MAB21L2, CSDC2, ITGAM, HMGB4, IGIP, GPR149, PLA2G2C, SFTA2, DRC1, ADRA2B, OR52N1,
CFI, RGS8, CD28, TRIM55, KISS1, RGCC, KLK11, HLA-DQA1, ITGB2, SLC4A1, RIPPLY2, TG, NT5C1B, SLC6A20, ART4, RHAG, OR14A16, TMPRSS15, GCM2, GPD1, CHRDL2, RP1, MMP10, DUOXA1, SSX3,
ADAM20, PPP1R3A, PADI1, SYTL4, CHP2, OR52I2, ANKRD30A, POTEF, WNK4, ABCA10, ARSH, MAEL, SLC7A4, EMC9, ADGRF5, TSHR, CYP4B1, GRM2, NRSN1, LST1, WFDC13, GALP, CD3E, PITX2, UQCRH,
G6PC3, DNMT3A, SYTL3, PLRG1, UNC5CL, DNAH3, RPL11, PIGV, SPHKAP, DYNLT2B, COL4A5, PBLD, SMYD4, HEATR5B, APOBEC3D, TIAM2, LSMEM2, SLC29A2, MCM2, TMEM59, MAGEA4, CERS6, ABCA12, DPH5, BBS4,
ZNF280D, STK32A, SCHIP1, KCNC1, NBPF9, BAX, PYM1, CSMD2, MRPL1, HLTF, ANKFY1, ZC3H14, ACBD6, ZNF655, PAK4, IFT172, MUC4, RFLNB, SRSF1, NDST2, SESN2, PDLIM5, BDNF, PRRX2, BCKDHB,
RAPGEF3, CRMP1, PKN1, ZNF684, LRRC58, H1-1

Decreased expression (117):
CYGB, CA1, ARHGAP36, LMO1, NME5, PRAM1, PDZD9, NOXO1, ZNF471, TTC21A, CSP2, CPED1, DNTTIP1, LRRIQ1, CD38, RXRB, STK31, APOA1, ICAM5, ZBBX, ASCL2, BORA, DENND6B, DNAH7, TGM2,
PTPRQ, RC3H2, LRP2, ILDR2, MTCP1, INMT, SLC25A34, TCAP, SMIM10, OR4D1, C17orf113, OPTC, TEX22, FAM162B, C1QL2, KLF4, ASIC1, LRRC26, LOC112694756, APBB3, NPIPA6, DNAH9, TDRKH, SCUBE3, EYA4,
CPEB1, SFRP5, NPM2, PCDHGA8, H3C4, CCDC74B, CPT1A, SF3B2, PCSK1N, TMEM171, ABCB4, KNSTRN, ZDHHC12, KIF11, RARS1, JMJD1C, MESD, PRRT3, AKAP8, GSTM3, USP20, HMGB2, AURKA, SYNPO2, RPP38,
H2BC4, TECTA, STEEP1, GREB1, MROH6, CMTM7, OXSM, ZNF501, ACKR4, MANSC4, PTGFRN, BAALC, SLC5A5, SERINC3, ZNF782, PRDX5, DOCK10, EEIG2, WLS, CCNYL1, SLC15A5, PMP22, RPRD1A, RABL3, CYB561D2,
E2F7, MANBA, GNG2, ATP6V1E1, CYRIB, SLC16A12, SNX7, ADD2, FZD5, SNRNP40, DDIT3, CDC25C, FHL3, UGT3A1, HSPB8, NUP214, SKP1
